Organism: Homo sapiens
Source: Enrichr library LINCS L1000 Chem Pert
Set type: genes differentially expressed after treatment with a drug or compound
Resource: https://clue.io/

Up-regulated or higher (166):
ABCB6, ABRAXAS2, ACAT2, ACOX1, ACSBG2, AHCYL2, AKR1C2, ALAS1, ANGEL2, ANKRA2, ANKRD26, ANXA11, ANXA7, APLNR, APLP1, APOE, AQP1, ARHGAP11A, ARHGAP28, ARHGAP35, ARSD, ASB4, ATXN2L, BAP1, BATF,
BCL7C, BHMT2, BNIP3, BTF3P11, C11orf71, C1orf116, C1QA, C1QB, C2CD2L, C9ORF38, CA12, CACNA1D, CALCRL, CARD8, CCKBR, CCNA1, CCNA2, CCND2, CCT6A, CD44, CDC20, CDK10, CDKN2A, CDYL, CEP57,
CLASP2, CLPX, CMPK1, CNPPD1, COL18A1, COL1A1, COL6A3, COPS7B, COPZ2, CPNE3, CREG1, CRH, CS, CSAD, CYP39A1, DCTD, DHRS12, DICER1, DNASE1L3, DPT, DR1, DSG2, DST, ECEL1, EHD2,
EI24, EID1, ELP4, EP400, EPS8L1, FAM53C, FBXO21, FBXO24, FOSL2, FOXC2, FRS2, FZD9, GHR, GK, GOLGA1, GPD2, GRIN1, GSC2, GSTA3, GUCY1B1, H2AX, H2BC4, HERC6, HLA-F-AS1, HMGXB4,
HNRNPL, HSPA4, HSPH1, HUNK, HUS1, IGHM, ITGA4, ITGB4, JAG2, KCNK10, KCNQ1, KDM6A, KIF18B, LAP3, LHX1, LSM14A, MAP3K4, MARS1, MINDY1, MPIG6B, MYNN, NAXD, NHLRC2, NOP14-AS1, NOTCH1,
NPEPL1, NTRK2, ODR4, PAGR1, PLPBP, PNP, POGLUT2, PTGES, PTMA, PTPN12, RAB3GAP2, RAD50, RC3H2, REEP4, RELB, RMC1, RNH1, RPA1, RRAGA, RREB1, SLC17A7, SLC27A3, SNX6, SPDEF, STUM,
TAF1A, TAF4, TAF7L, TBC1D9B, TLL2, TRPM3, VCAM1, VWA7, WNT7A, WSB2, XK, ZNF586, ZNF821, ZNF83, ZNF862, ZNF91

Down-regulated or lower (245):
NMT1, HCN2, GPRASP3, FOSL1, CCNF, EHD1, CALML3, DIRAS3, ALX3, DIAPH1, ACTR2, PUS7L, SFN, EPB41L2, CEP135, ASGR2, CDKN1C, DAXX, NRAS, ATP6V0C, APC2, MTCL1, DMAC2L, CDHR1, CTAG2,
TEX264, ARHGAP32, SH3BP5, ELF4, DDX43, CALM1, DENR, GDI2, CIRBP, LYRM1, AASS, GABRP, CGGBP1, HLA-DMA, FN1, CCNH, ACTB, BAHD1, TSKU, IL1A, ANK2, B3GALT1, ATP2A3, ACTR5, FBXO11,
FOXF1, TMCO1, HADH, PPID, BFAR, FOXI1, CTNS, BLK, CPS1, SGF29, GABRR2, TTC23, CAST, AGER, EIF1AX, LINC01565, FKBP1A, RFX5, AMPD2, BRCA2, CHRNA4, AMPD1, CACNB1, MAPKAPK2, CNOT7,
AQP8, ADGRE3, BMP6, ARHGAP33, CD47, ARHGEF17, GNG5, BCR, GFAP, UBE3C, DSP, FAM13A, EP300, BLCAP, COL10A1, TMEM258, PCM1, HBB, METTL4, APEH, CAND2, ELK4, DGKA, GPAA1, H2BC8,
QTMAN, JPT2, CDV3, APOB, CENPM, DDX3X, CLIC3, FAM222B, ATP5PD, CES3, B3GNT3, CALY, DEGS1, MISP, CD6, AAK1, GHITM, CASKIN2, AMD1, AOX1, CHL1, GCAT, BCLAF1, MYO1F, CRB1,
ARHGAP44, CLN5, ADAM11, PIGB, FERMT2, ACTN4, ADAM28, CAND1, NTRK2, CACNA1I, AMACR, NOSIP, ALDOB, UTP25, DNTTIP2, CROCCP3, FUBP1, CTNND1, FLOT1, HNRNPA3P1, CTRL, RAC2, DCK, BNC2, IKBKE,
H3C8, ERAP1, XBP1, TOP2A, MSH6, DRAM1, GOLGA2, TCERG1, FDFT1, ERVMER34-1, IPO9, GJA5, BEND5, GATA1, CCL5, SLC25A46, CASP6, AURKA, CRISP3, SMNDC1, COL11A1, COX7A2, ANKRD12, AARSD1, PTPN13,
USP14, AIMP2, STAT5B, EPB41L1, CLOCK, CSNK1G1, CRYZ, FOXD2, SLC25A16, TSSK2, VAV3, ATP6V1D, POP4, EHMT1, DUSP3, BHLHE40, CYP1A1, ARAP2, VPS72, COL16A1, HEG1, KCND3, CHD3, ARF1, ASCL1,
PMAIP1, BIN1, GNA11, CLN3, JMJD6, URI1, CCT8L2, CPS1-IT1, CHKB, ACVR1, CASP10, RPAP1, CYTH1, NRIP3, POLD4, ARHGAP25, EYA2, ADM, ENPP1, ATP5MG, ACSF2, UBE2L6, AASDHPPT, ATF4, ERLIN1,
GAPDH, CD207, NOC2L, CENPE, ZDHHC6, RAB21, CCZ1, MYL9, CD81, APOC4, NPRL2, FAM163A, NIPSNAP1, ADGRB1, ERGIC3, EMX1, HAX1, LOC100170939, ERG, APBB2

Gene set: CPC005 A549 24H-trichostatin a-10.0
